Organism: Homo sapiens
Source: KnockTF
Method: differential expression after knockdown or knockout of a transcription factor or cofactor; direction is not given

Most changed genes, in the source's order (500):
GAL SIGLEC7 KRT81 KRT86 SIGLEC12 GDF15 S100P NCALD BMAL1 HPGD S1PR1 DYSF GUCY1A2 ZNF704 CLDN1 STXBP5L PRPH TOX2 COCH CACHD1 NCS1 ZNF462 ZNF614 FHAD1 IGFBP2
ZNF551 GPR18 SUCNR1 KLRC2 MS4A2 BPI KRT83 PXMP4 PLTP MARK1 FPR2 SLC8A2 NFKBIZ FAM30A FBLN1 PRTN3 ATP12A IGFBPL1 TMEM169 SCG2 APOBEC3H PCDH12 DAB2 EMID1 IL31RA
IDI2-AS1 MCOLN3 PLEKHG5 CD300C ABTB3 PKIG SPTB LYPD6B ASGR2 DMRTA1 CFAP144P1 SACK1E H4C13 KLRK1 HNMT CAPN14 TRIM47 CDKN1A SERPINA1 PTCH1 IL2RA ZG16B GADD45G SLC12A7 C5AR1
LRIG1 CCND1 SIGLEC9 IL12RB1 DHRS9 GAS1 PLXNA4 IGLL1 PECR SIGLEC8 SLFN5 FZD8 PANX2 ZFP30 AICDA C10orf105 CAPNS2 FGF21 GSDMA LTF MAOA MIR711 S100A5 SCRT2 TP63
TPRX1 TSPAN2 UNC5C RHOBTB1 ZNF618 CCL20 IFNB1 ZIK1 BFSP1 FAM41C SIGLEC16 LY9 ALDH3A1 KLHDC7B CD34 CYS1 HOXD9 ADRB2 MYRIP MITF ANPEP QNG1 CPSF4L DOK7 DPYSL5
FBP1 GALR2 GDF5 NELL2 ONECUT1 PHKA1 PPP1R1B PTGER1 SLN TNFRSF11B TRPM3 ZDHHC8 KIF13A RGS3 CXCL11 IL33R PHLDA2 FKBP9 TJP3 LCK FNDC7 IKZF3 NPC1L1 ANKRD55 SLFN12L
HOXC4 HOXD10 CRYBG2 PGBD5 MCTP2 ADGRG3 IL15RA MME WIPI1 MAP1A ZNF304 CPA3 CPEB1 CTDSPL CYGB GCKR MMP21 PCDHA1 PDE9A RAI14 RD3 VNN1 ZNF284 ZNF287 HOXD11
FAM182B HCK LRRC18 MZB1 IER3 CSF1R MIR635 TNFRSF13B TNFRSF4 MCF2 CATSPER1 HS6ST3 TM6SF1 APOBEC3G ZNF488 CARD10 SPATA45 PRR34 LINC02902 CD28 CDKL5 CPLX1 DCDC2 GSDME ECSCR
FTLP10 HERC2P4 IFITM4P IL2RB KCNH3 MLF1 OR2K2 PIWIL3 PLA2G4E PRKCZ SH3PXD2B SNORA7B STEAP2 SYCP1 TEAD2 TGFB2 TNNC1 ZBTB7C ZMYND15 PTPRH OLAH CCR2 PIK3R6 TAF7L PRRT2
CCL5 RASGRP3 KLRC3 CYSLTR2 AZU1 FKBP10 PLPPR3 GPR37L1 KIAA0319 TMEM92 GPR35 SLC28A3 PLOD2 KLHDC9 SLC12A5 LRRC10B MAMLD1 HES1 ZFP28 SNORD17 MYO15B CFH GJB2 RBP5 LGALS14
ART3 PKP3 FERMT2 SMO ALB ATP8B5P PEAK3 ERICH3 SRARP CPLX3 CR2 DPYSL4 EFNA1 FAM186A KLHL4 DRC3 LYPLA2P1 MMP25 MYL4 OR2T8 P2RX3 PCDHB11 PDE6H PHYHIP PI15
SERPINA10 SIM2 SLC27A6 SLC7A9 STAB1 TAS2R3 THEMIS TULP1 ZNF354A ZNF468 ZNF682 DLGAP1 ACVR2A RETN IL21R OTOF SSH3 C4orf17 NCR3 SLC45A2 UPK1B GIMAP6 REPS2 KCNE3 S100A9
AKR1C3 CIMIP2A KYNU ZBP1 SNX24 GNAZ ELMOD1 DSP SLIT2 CCL4 GFAP POPDC3 PRR23A SEMA3C TBC1D3C METTL27 ZNF683 TAF7 SERPINH1 SLC1A3 VSIR PLAAT4 FLRT1 SYP PIMREG
CST3 PAPLN PLEKHN1 ESPN APOL1 CLEC18B KIF6 DSG2 ANXA3 DMGDH ASGR1 AJM1 MIR519A2 TREM1 CLEC5A GGT5 LAT TCF4 ZNF117 PHOSPHO1 COL18A1 LITAF GPR84 IRS1 SLC44A2
SRGAP3 TBXAS1 CXCR2 ABCA8 ABCC13 ACOX2 ACTL7B ADPRH APOBEC3A BEST2 BHMT SPX TSPEAR-AS1 CLEC1B COL9A1 EPS8L3 FAM66B FCRL6 FILIP1 GLT8D2 GRK7 GSG1L HEPACAM2 HLA-DMB HNF4A
IL11 IL7R KIF19 MAP1LC3A MIR146A MIRLET7B MTRNR2L4 NBPF7P NCF1C NOSTRIN NPPC OPTN OR52B2 PCSK5 PON1 PPP1R2B PTPRO PYY2 RAG2 RBMS3 RHO S100A2 SHD SLC13A4 SLC16A12
SLC22A1 SLCO2A1 SMOC1 SNCAIP SPINK1 TDRD9 ZNF234 ZNF286B ZNF521 ZNF831 ZNF93 KLHL13 GFI1B FGR DBNDD1 ZNF585A CPLANE1 CCDC74B TSPOAP1 UACA COL23A1 TNFRSF21 MAST4 HEATR9 STAT4
EPX RASL10B ZNF474 PLEKHF1 AP3B2 NTRK1 SIGLEC14 CAPN12 COPZ2 HLA-F LY96 ZDHHC22 ZNF595 CSF2RB MYO1G NCF4 FAT3 CTNNA1 KCNG2 FAM78B ZBTB16 DENND2D ADGRE1 ADAMTS20 CDA
CLDN9 CNN3 EHD3 EIF3IP1 FBXW10 HMOX1 HORMAD1 LGI2 RNF150 SYT9 TGM3 TPSB2 TULP2 UBL4B MERTK CDKN2B ST3GAL5 UNC5B CCNP TNNT1 SLC67A1 FLT3 REDIC1 CHRNA6 GYS2
LCA5 SLCO2B1 SNPH ZSCAN18 IFI30 CARMIL3 LSP1 SYNE2 ATOH8 FREY1 GABBR1 ADAMTS17 ASTL CMBL CRB3 ITK KRTAP5-10 MIR3187 TEX15 RASSF4 TRNP1 ITGAX LILRA2 VWA5A CDHR3

Perturbed factor: SKI (DataSet_03_351)
